# ABeta-induced Microglial Genes PMID14612454

Organism: Homo sapiens
Source: Enrichr library HDSigDB Human 2021
Set type: gene signatures collected for Huntington's disease research
Resource: https://www.hdinhd.org/

Genes (517):
TMSB4X, YWHAE, LUC7L, LYZ, DGCR2, DCTN6, DDX20, BLVRA, GBP1, ETS2, EXOSC9, GRN, TMEM183A, RPL21, MED24, HP1BP3, TCIRG1, TPT1P8, MSN, ADAMTSL5, GPKOW, PSMC3, CANX, S100A6, RARS1,
ENTR1, OXCT1, NOP16, LRP1, NAXD, ALDH1L2, LARGE1, DBI, SRPRA, TIMM44, INPP5B, COX6C, TPT1, ACSS2, MMAA, SPPL2B, RPL11, PRELID1, TTL, BOLA2, HSBP1, ZNF394, NFX1, EIF3B, PTPRC,
HSPD1, RNF181, APH1A, SLC37A2, DNAJC22, MRC1, INTS4, POLL, NACA, PARP1, WDR6, GNS, SUSD6, IVNS1ABP, APOBEC1, PPIF, ATF4, ADIPOR1, APEH, RPS16, RPS27A, UBE2L5, MEIS3P1, LAPTM4A, USP4,
ERP44, EIF2S1, DDX3X, ARPC4, HNRNPA3, TNFAIP2, MTPN, MYO5A, OS9, NAXE, CLPTM1, WARS1, PGD, CTSZ, CNPY2, TOMM22, BNIP3L, PRKCH, BHLHE40, DST, UBE2L3, APPL2, TIMP2, NAGK, AKR7L,
PRIM2, UBE2B, RPS4X, RHBDF2, PCDHGC4, PC, SCD, POR, CTSV, R3HDM4, RPL37, LRPAP1, SNRPB2, PSMD2, PPIA, RAB7A, FRRS1, B2M, SPI1, CALM3, DDX5, TGIF1, GNL1, RPL26, PTTG3P,
WDR4, SLC31A2, AP2A1, ASPSCR1, IAH1, RPF2, FAABTP, UQCRHL, GHITM, PSMD7, CD37, ITGAX, COMMD9, PIK3CA, OVCA2, MAT2A, MRPL53, LIMD2, GBA2, SLC25A37, IFT46, CHUK, COMT, CTSB, PRPF31,
SNRPA, CYB5R3, RPS23, HDLBP, SSU72, MTCH1, RPLP0P6, PTTG1, ADAMTS1, RPL27A, CERS5, ABCA1, C1QB, GMPPA, CNDP2, GLRX3, CAT, ELP2, ANO6, RPL10A, POP4, WDFY1, PABPC3, MRPS7, TRAPPC12,
RHOC, RPA1, MIGA1, ZNF276, PGAM4, SHISA5, USP25, ZCCHC17, KLC1, LRCH4, RPLP1, APOE, ATP5PD, MFF, ATP5F1A, JAK1, ELOA, CTSK, PFDN6, COX4I1, PSMD8, TPD52L2, LIME1, SLC6A6, CTSA,
TBC1D23, LPL, SLF2, C1QBP, DYNLRB1, LAMP1, RETREG2, GPR107, WDR45, WASHC2A, RPS24, RPL30, NUSAP1, SWI5, PPP1R9B, TXN, TMEM183BP, TOB2, CCNH, PISD, RPL36A, CALM2, H3-5, RPS15A, PSME1,
RPL13A, PDRG1, UBB, RTN3, ATG4B, GNB2, PRKAR1A, SAP18, POLR2J2, CTNNB1, RNF220, RHBDD1, TACC2, TIA1, RPL36, ARPC1B, WRNIP1, RPS12, RPS5, LAS1L, DNTTIP2, NME2P1, VPS8, IPO5, UBE2I,
CYRIA, GAS6, SRSF6, GSTO1, TLR7, LLPH, CDC34, CTSL, RTKN, CAPZA1, MFAP1, CAMK1, AKR7A3, RPS6, LUC7L3, ECM1, SYF2, SLC25A10, STAM, BYSL, NCSTN, ANTKMT, CALR, RPL12, GADD45B,
MED4, RGS19, EIF2S2, PSMD4, CCT8, PLXNA1, ASB6, FABP5P3, PPP6R3, NDUFB2, TARS1, AP3B1, GNG2, FAU, EEF1B2, CTSD, PSMC1, HBS1L, HSP90AA1, HSP90AA4P, SFXN3, VDAC1, THRAP3, SNX17, COMMD4,
RPL7, NOL12, TMED10, SELENOF, SIGLEC24P, PRDX5, SUGP1, GUSB, CLIC4, SAT1, MEIS3P2, RBM19, CAPZA2, FABP5, RPL32, AIF1, HCLS1, RPL24, DTX3, POLR1D, DDX17, RPL3, CYP4F3, SPP1, SLC25A35,
HSP90AB1, POLR2J, MCRS1, PTK2B, MFSD1, PFDN5, SRRM1, FIS1, PLIN3, POLR2J3, NPM1, RNF167, CLASRP, UQCRH, RPL23, CAPNS1, RPL9, NME2, SLC52A2, CYP27A1, ZGPAT, FEM1A, H3-3A, RPS7, WASHC2C,
RPL36AL, RHOQ, NR2F1, RPL6, PRPF6, PDE1B, PMPCA, RPL7A, GNAI2, EIF5AL1, CAPNS2, KLHL28, HSP90AB3P, IDH1, CDC42SE1, PKM, UXS1, NAIP, EIF3M, RNF126, RPS19, RPS20, RALB, HEXA, EIF3CL,
DDX3Y, FTL, S100A1, UBE2C, AKR7A2, FIP1L1, KAT2B, GBP2, LPCAT3, TPI1, GNPTG, HNRNPL, COQ4, PSMB7, ACTR10, NUP214, AP2M1, PCYT2, UQCR11, TIMM10B, NOP56, FUCA2, PLP2, TOR1AIP2, TAGLN2,
RPL13, RPL15, KCMF1, DPM2, NME1-NME2, EIF3C, CASP2, PF4V1, ALDH4A1, TIMM8B, HM13, IDH3B, PF4, PSMA7, EIF5A, UBA52, CTSS, NUB1, TRAPPC2L, ATP6V1F, PRKCD, BOLA2B, MAP2K5, PABPC1, RPLP0,
GPNMB, LRP12, NAA80, RPS3, TBC1D9, SOAT1, GHDC, RPL14, ESD, CTNNA1, AGPS, ING1, SETD3, UBC, ATP6V1C1, MRPS2, TMED1, MGST1, RPL31, PSTPIP1, DROSHA, HIGD1A, CZIB, SIGLEC1, HPS1,
ABHD10, RNF14, RPL35A, TSEN15, RPL26L1, CHD1L, NDUFA8, POMGNT1, IK, RPL8, CYTH1, RBM25, TYROBP, SMARCD1, CNOT1, CDC37, RPS29, G3BP2, EIF4E, EYA3, UBA2, HMGCS1, DUSP12, PRDX1, HSPE1,
GPX1, FTH1, HSPA8, GBP3, SIGLECL1, MEIS3, BANF1, BPNT2, GNGT2, NUCB1, PPIE, AGPAT1, HYPK, TOR3A, RIPK1, UCHL1, UHRF1, GDE1, TM4SF5, NDUFA5, PPT1, ACADL, TBC1D13, PTTG2, PGAM1,
TM9SF4, RPL19, SIDT2, ANGPTL2, SLC52A1, TRIM28, RPS8, COX8A, DNAJB11, PLD4, PHLDA3, PSMC5, WDR59, PRSS50, STAT3, PXMP4, RPS18

Study: PMID:14612454
